Gene set: MGS1368 Murine male age12wk tib anterior post cardiotoxin injection day21 v day3 GSE45577
Species: Mus musculus
Database: Enrichr library SysMyo Muscle Gene Sets
Study: GSE45577
Set type: genes differentially expressed in disease samples or models against controls
Resource: http://sys-myo.rhcloud.com/

Down-regulated or lower (298):
AB124611, Abcc3, Abracl, Actr3, Adam8, AF251705, Ahnak2, AI467606, AI504432, Aif1, Akr1c13, Alox5ap, Amz1, Anxa2, Ap1s1, Apobec3, Apoc2, Arhgap11a, Arhgap30, Arhgap45, Arhgap9, Arhgdia, Arl4c, Arl6ip1, Arrb2,
Dok1, Asf1b, Atp1a3, Atp8b4, Aurkb, B3gnt8, B4galnt1, Birc5, Blnk, Brip1, Btk, Bub1, Bub1b, C1qa, C1qc, C3ar1, Card14, Ccdc88b, Ccl3, Ccl4, Ccna2, Ccnb1, Ccne1, Ccnf, Ccr2,
Ccr5, Cd180, Cd300a, Cd5l, Cd68, Cd72, Cdc20, Cdc6, Cdca3, Cdca5, Cdca7l, Cdca8, Cdk1, Cebpa, Cenpe, Cep55, Cgas, Cgref1, Chil3, Ckap2, Ckap2l, Cks1b, Clspn, Cndp2, Coq8b,
Coro2a, Cotl1, Csf3r, Cstb, Ctsz, Cyba, Cybb, Cyp4f18, Cyth4, Dck, Ddx39a, Dennd1c, Dnah11, Dock10, Dock2, Dppa3, Dsn1, E2f7, Ect2, Efhd2, Emilin2, Emp3, Enc1, Epsti1, Espl1,
Ezr, F7, Fcer1g, Fcgr1, Fcgr4, Fermt3, Fes, Fgr, Fignl1, Flna, Fmn1, Fyb1, Gal, Galns, Gcnt1, Rgs16, Glb1, Gm20667, Gm5547, Gmip, Gns, Gpnmb, Gpr137b, Gpr35, Gpr65,
Gpsm3, Grn, Gtse1, Haus8, Havcr2, Hck, Hcls1, Hells, Hexa, Hexb, Hk3, Ifi209, Ikbke, Il10ra, Il3ra, Incenp, Inpp5d, Iqsec3, Irag2, Itgb7, Kcnk6, Kcnn4, Kif18b, Kif20a, Kif22,
Kif4, Klrd1, Knstrn, Lair1, Laptm5, Lgals3, Lig1, Limd2, Lmnb1, Lpcat2, Lpxn, Lst1, Ly86, Ly9, Man2b1, Marcksl1, Mcm3, Mcm5, Mcm6, Mefv, Mis18a, Mlkl, Mms22l, Ms4a4c, Ms4a6b,
Ms4a6c, Ms4a7, Msln, Msr1, Mthfd1l, Mthfd2, Myo1f, Myo1g, Myo9b, Myog, Naip5, Ncapg, Ncapg2, Ncaph, Ncf1, Nckap1l, Nherf1, Niban2, Nipsnap3b, Npc2, Nrros, Nuf2, Oas3, Oasl1, Osm,
Otulinl, P2ry13, P2ry6, Pbk, Pclaf, Pcsk9, Pf4, Pgd, Pirb, Pkib, Plaur, Plcg2, Plin2, Plk1, Plk4, Plxnb2, Prc1, Prmt2, Psat1, Pstpip1, Tep1, Ptpn18, Ptpn22, Ptpn6, Pycard,
Rab3il1, Racgap1, Rassf5, Rhoc, Ripk3, Rpl13a, Scx, Selplg, Sema4a, Serpinb1a, Sgo2a, Sh3bgrl3, Shcbp1, Shisa5, Sirpa, Slc15a3, Slc25a24, Slc25a45, Slc37a2, Slc38a1, Slc7a5, Lat2, Slfn1, Slfn4, Slfn9,
Slfnlnc, Slpi, Smc2, Snai2, Soat1, Spc25, Sprr1a, Stab1, Steap1, Stx11, Syce2, Tacc3, Tagln2, Tcirg1, Themis2, Tifab, Timp1, Tkt, Tlr1, Tmem106a, Tmem164, Tmem51, Tnfrsf13b, Top2a, Lcp1,
Trem2, Treml6, Trerf1, Trim30d, Trpv2, Tspo, Ttk, Ttyh3, Tubb5, Ubash3b, Ucp2, Uhrf1, Unc93b1, Vasp, Vat1, Vav1, Was, Wdhd1, Wfdc18, Rad51, Zbtb42, Zdhhc9, Zfp593os
